Organism: Homo sapiens
Source: Enrichr library LINCS L1000 Chem Pert Consensus Sigs
Set type: genes differentially expressed after treatment with a drug or compound
Resource: https://maayanlab.cloud/sigcom-lincs/#/Download

Up-regulated or higher (245):
SEL1L3, PCNA, SLC27A3, COA3, PXMP2, FAM162A, RCBTB2, CLGN, CDK1, GLUD1, RLN2, CCN5, RRAGD, CYP1B1, GDF15, MAN1C1, STAT1, TNFRSF10B, ACKR3, SESN1, PRSS23, NUPR1, PLA2G4C, IFI27, TIMELESS,
HLTF, FDXR, CYFIP2, TMEM14A, FBXO21, FHL1, ACYP1, PMEPA1, CCNE2, TSPAN1, SPINK2, CES1, AQP3, CTSK, ENO3, TIGAR, UBR7, RYR1, GINS1, NKX3-1, GOLM1, TTC39A, CADM1, ADI1, FST,
GUSB, SVIL, SLC25A4, ABLIM1, RRAD, GGH, ANXA4, LXN, PCCB, ATF3, KYNU, CASP7, FAS, GSTM3, APOD, MAP3K7CL, AGTR1, APOC1, GPNMB, BRCA1, LMCD1, AEBP1, TP53I3, CLEC3B, ALCAM,
TPST2, TM2D1, GPRC5A, AMDHD2, ABAT, BDH2, ITGBL1, KRT13, GALE, GSDME, CRISPLD2, SLC16A6, IL32, CD48, LAMC1, BHLHE41, CEMIP2, EFR3A, RPS4Y1, ST6GALNAC2, NDUFB1, ERAP1, PDE4DIP, DERA, LGALS1,
GNAS, IRF9, MVP, CDK2, LACTB2, VOPP1, CDC7, RAD51C, RRM2, PARP2, PCLAF, DHRS2, NMB, GNG12, CPE, DDB2, NINL, DYNLT1, LRRC15, MFAP5, GSS, MICB, DTL, RETREG1, DST,
GMPR, PPM1D, TRIM16, MN1, WWC3, MSRB2, RFC5, TMEM45A, CAPG, TIMP1, SPATA20, BTG2, AKR1C1, DNASE1L1, MELK, THBS2, TYMS, AKR1C3, HERC5, MRPS16, CENPU, AGA, PDLIM3, ZFPM2, NUDT15,
FOXN3, STOM, CD58, REEP1, MXRA7, FXYD3, SPAG7, PLAC8, TNFAIP3, ARG2, PTGER4, RFC2, EPHA2, TBC1D9, OSBPL10, IER5, CDH6, PPP1R3C, TRIM22, LGALS3, S100A4, ECM1, SLC46A3, ADIRF, CCDC92,
USP18, MORC4, TPPP3, KRT17, IL11RA, RPL39L, GNG11, PDGFRL, IL13RA2, FKBP1B, RFC4, FKBP11, ZWINT, FRY, PAPSS2, UCP2, GNB5, ZMAT3, DEGS1, GTPBP8, CAPN2, CCN2, SLC25A14, RTN1, IFI6,
RPS27L, SIGLEC15, SULT1C2, FABP4, LY96, S100A10, PALLD, TAX1BP3, GLRX, IFT25, DCLK1, IL6R, COX7A1, CKLF, ATP1B1, MID1, CAMK2N1, GPX1, PSMB9, ARFGAP3, BNIP3, LIG1, CD9, COMP, PLXNC1,
CD55, SPOCK1, AKR1C2, ASPN, SELL, MET, OLFML2A, UBE2A, ISCU, INPP1, TMEM106C, TGFBI, ALDOC, IFI16, SEMA3C, PKIA, CDKN1A, ADM, ENO2, RAB29

Down-regulated or lower (239):
CST7, MATN2, CENPF, FASN, SLC25A37, SCRG1, CAPN15, DAZAP1, ATF1, GUF1, BSG, SET, TMEM259, GPM6B, PODXL, DNAJB6, CLEC11A, SMC4, INTS3, NDC1, FJX1, GDI2, FAM171A1, ATF4, PYCR1,
SFPQ, SATB2, MAPK14, METAP2, AZIN1, DKC1, PLOD3, TMX2, ENPP2, HNRNPDL, WDR74, GNAI3, S100A12, KIF20A, TNFAIP2, CITED2, SON, TCERG1, IVNS1ABP, CRABP1, TCEA2, ATP5F1D, SRP72, STUB1, CDCA3,
ESRP1, SRPRB, DUS1L, NAT10, CALR, TAGLN2, PRTN3, BIRC5, TMEM158, DDIT4, SFRP1, GRPEL1, SRSF1, HAL, SNRPB, GABRP, RAB25, SMARCD2, MRPL12, CSNK1D, PFKL, PROSER1, NOP56, TYRO3, PLK1,
BBOX1, CDC20, SSR1, ZNF451, COL1A2, ARID1A, DHCR7, FZD5, ZNF207, KYAT3, BCLAF1, RCOR1, DEFA4, E2F5, BEX1, TUBB2B, DNAJA2, KDELR1, FUS, SYT1, MKI67, TRIM28, YIF1A, RAD23B, IFRD1,
LSM7, TIMM13, COPS2, MGAM, PWP2, S100B, KCNN4, AZU1, LTF, HSP90AB1, TGFB1, BPI, EIF3J, PSRC1, GPS1, DNAJC7, PRG2, LCN2, DNAJB1, PPP1R10, CLC, HGS, GAL, MSX1, UBE2S,
FGG, SLC2A3, GLUL, DDX21, AXIN1, YME1L1, ARHGDIA, PRMT1, STK26, KLHDC3, CLASRP, CBS, TRIB2, FABP7, KCNK5, CNOT3, HBD, SNRPA, CST1, SYNCRIP, CDCA4, RBM25, TFCP2, COL18A1, HSPA1A,
EPCAM, MPO, TRPS1, JMJD6, TARP, BYSL, SRPK1, LMAN1, SF1, POSTN, GPR37, OLFM4, CALB1, CXCL3, RRS1, EHF, FRAT2, GOLT1B, WFDC1, MARCKS, TOX3, FERMT1, U2AF1, NOLC1, HSPH1,
KCTD5, EML4, PCBP2, AP3D1, HSPD1, TRIM27, PTPRZ1, CEACAM8, LARP1, AK4, EREG, NOP16, UBAP2L, DDX39A, SERPINA1, PLP1, ITGA6, RSL1D1, IDE, PEG3, CDC34, HNRNPH1, LIPG, TYRP1, P4HB,
PDZK1IP1, RUVBL2, EPHB3, S100A9, RSL24D1, MYC, PRSS8, HSPA6, MMP8, RANBP2, HUWE1, MS4A3, KIF14, MTA1, GPRC5B, ARG1, ELF5, ELAVL1, MAX, HIPK3, MEX3D, ELOVL6, ELANE, PITX1, FLNA,
SNCA, KPNA2, GASK1B, MCM3AP, ASCL1, PMP2, RNASE2, EIF5, GRK2, SPINK1, RNASE3, PTX3, GULP1, CTSG

Gene set: Mycophenolate-Mofetil
